Organism: Homo sapiens
Source: Enrichr library LINCS L1000 Chem Pert
Set type: genes differentially expressed after treatment with a drug or compound
Resource: https://clue.io/

Up-regulated or higher (166):
PMEPA1, CYB5A, SNN, GPC3, IDH1, CEACAM6, RBP1, TOX3, PSPH, CSRP1, DEPP1, ACKR3, EFNB2, CDKN1A, RAP2A, DACH1, SGK1, KLF4, CALCA, NAMPT, ID2, SORBS1, TXNRD1, CYFIP2, TMSB15A,
LCP1, DNAJC12, POLG2, PEG10, PAPSS1, BAMBI, FLRT2, CITED2, GPM6B, EDNRB, LGMN, VAT1, INSM1, IFI6, NRCAM, MTUS1, PBX3, TUBB2A, GULP1, ADH1B, RAB31, RBM47, NCF2, FOXO4, ATP1B1,
RGS2, SMTN, SEPHS2, FILIP1L, CCDC85B, SKIC2, BMP2, DHRS2, GATA6, CYP26B1, BTG1, APOD, EGFR, DDIT4, RCAN1, RAB11FIP1, PSAP, C2CD5, TUBB2B, CALM1, IFI27, SPINK1, CDC42, GPX3, TNFAIP3,
POLD4, IER3, FKBP1B, SLC19A2, KIAA0040, PRKAR2B, SPINK2, RHOB, CDH19, SULT1C2, S100A14, CFTR, CCNG2, SERPINE1, GLO1, SCG2, USP6NL, CES1, MAN2B1, CLEC3B, CAV2, MYO1B, FABP4, NRBF2, NR4A1,
BIRC3, FZD5, MCAM, RRAD, PTGS2, ID4, DUSP10, STXBP1, IL1B, SOX11, NLRP2, PROM1, IGF1R, TPD52, GLCE, NR4A2, CCL20, MFAP2, EPHA3, OSR2, PCSK1, SCG5, KCNK1, TMEM100, G0S2,
ARHGAP29, PTN, HMOX1, PDE4B, VNN1, TSPAN13, ID3, ATP6V0D1, CLGN, EPAS1, PALLD, ADGRG6, SERPINA5, KHDRBS3, GSN, TCIM, LEPROTL1, TUBA1A, GRWD1, TSPAN8, FEZ1, PRSS3, LPL, CDA, PACSIN2,
ACTG2, SEPTIN10, ADGRG2, GRN, ISOC1, SH3BGRL3, RAC2, PLK2, CD24, ITGA7, ALDH2, ASCL1, ENAH, AREG, IL13RA2, CTH

Down-regulated or lower (91):
- ACYP2 (acylphosphatase 2)
- ADI1 (acireductone dioxygenase 1)
- AK4 (adenylate kinase 4)
- AKAP8 (A-kinase anchoring protein 8)
- ALDH3A1 (aldehyde dehydrogenase 3 family member A1)
- ALDH5A1 (aldehyde dehydrogenase 5 family member A1)
- ANPEP (alanyl aminopeptidase, membrane)
- APOBEC3B (apolipoprotein B mRNA editing enzyme catalytic subunit 3B)
- AZU1 (azurocidin 1)
- C3 (complement C3)
- CBR3 (carbonyl reductase 3)
- CCNB2 (cyclin B2)
- CDH3 (cadherin 3)
- CLEC2B (C-type lectin domain family 2 member B)
- COL10A1 (collagen type X alpha 1 chain)
- COL11A1 (collagen type XI alpha 1 chain)
- COL5A2 (collagen type V alpha 2 chain)
- COPS7A (COP9 signalosome subunit 7A)
- CST7 (cystatin F)
- CUL5 (cullin 5)
- CUX1 (cut like homeobox 1)
- CXCL14 (C-X-C motif chemokine ligand 14)
- CYBRD1 (cytochrome b reductase 1)
- DEPTOR (DEP domain containing MTOR interacting protein)
- DUT (deoxyuridine triphosphatase)
- EAPP (E2F associated phosphoprotein)
- EIF2AK2 (eukaryotic translation initiation factor 2 alpha kinase 2)
- ELANE (elastase, neutrophil expressed)
- EPCAM (epithelial cell adhesion molecule)
- ESR1 (estrogen receptor 1)
- FAP (fibroblast activation protein alpha)
- FKBP11 (FKBP prolyl isomerase 11)
- GOLM1 (golgi membrane protein 1)
- HACD1 (3-hydroxyacyl-CoA dehydratase 1)
- HDDC2 (HD domain containing 2)
- HMGA2 (high mobility group AT-hook 2)
- ICAM3 (intercellular adhesion molecule 3)
- IGL (immunoglobulin lambda locus)
- ITGB5 (integrin subunit beta 5)
- JADE2 (jade family PHD finger 2)
- JCHAIN (joining chain of multimeric IgA and IgM)
- KAT6B (lysine acetyltransferase 6B)
- KEAP1 (kelch like ECH associated protein 1)
- KIF20A (kinesin family member 20A)
- LOX (lysyl oxidase)
- LOXL1 (lysyl oxidase like 1)
- LTF (lactotransferrin)
- MPO (myeloperoxidase)
- MRPS2 (mitochondrial ribosomal protein S2)
- MSRA (methionine sulfoxide reductase A)
- MUC16 (mucin 16, cell surface associated)
- MUC5B (mucin 5B, oligomeric mucus/gel-forming)
- NIBAN1 (niban apoptosis regulator 1)
- NME4 (NME/NM23 nucleoside diphosphate kinase 4)
- NMI (N-myc and STAT interactor)
- NNT (nicotinamide nucleotide transhydrogenase)
- NQO1 (NAD(P)H quinone dehydrogenase 1)
- P4HTM (prolyl 4-hydroxylase, transmembrane)
- PACSIN3 (protein kinase C and casein kinase substrate in neurons 3)
- PARP2 (poly(ADP-ribose) polymerase 2)
- PCLAF (PCNA clamp associated factor)
- PCNA (proliferating cell nuclear antigen)
- PDE4A (phosphodiesterase 4A)
- PDGFC (platelet derived growth factor C)
- PDLIM1 (PDZ and LIM domain 1)
- POLE2 (DNA polymerase epsilon 2, accessory subunit)
- PTS (6-pyruvoyltetrahydropterin synthase)
- PYROXD1 (pyridine nucleotide-disulphide oxidoreductase domain 1)
- RUFY3 (RUN and FYVE domain containing 3)
- SCUBE2 (signal peptide, CUB domain and EGF like domain containing 2)
- SERPINA1 (serpin family A member 1)
- SFRP1 (secreted frizzled related protein 1)
- SLC2A10 (solute carrier family 2 member 10)
- SLC35F2 (solute carrier family 35 member F2)
- SLC47A1 (solute carrier family 47 member 1)
- SLC5A3 (solute carrier family 5 member 3)
- SMARCC1 (SWI/SNF related BAF chromatin remodeling complex subunit C1)
- SORL1 (sortilin related receptor 1)
- SREK1 (splicing regulatory glutamic acid and lysine rich protein 1)
- SUCLG2 (succinate-CoA ligase GDP-forming subunit beta)
- TIMM9 (translocase of inner mitochondrial membrane 9)
- TLCD3A (TLC domain containing 3A)
- TLK2 (tousled like kinase 2)
- TMF1 (TATA element modulatory factor 1)
- TSPAN4 (tetraspanin 4)
- TYMS (thymidylate synthetase)
- WT1 (WT1 transcription factor)
- XBP1 (X-box binding protein 1)
- ZBTB38 (zinc finger and BTB domain containing 38)
- ZNF91 (zinc finger protein 91)
- ZW10 (zw10 kinetochore protein)

Gene list: LJP008 PC3 24H-pracinostat-1.11
